# primidone-6723

Organism: Homo sapiens
Source: Harmonizome dataset CMAP Signatures of Differentially Expressed Genes for Small Molecules
Set type: small molecule perturbation
Association: gene-small molecule associations by differential expression of gene following small molecule perturbation
Measurement: gene expression by microarray

Increased expression (98):
- EZR (ezrin)
- NEDD9 (neural precursor cell expressed, developmentally down-regulated 9)
- KCNJ5 (potassium inwardly rectifying channel subfamily J member 5)
- PPP1R14D (protein phosphatase 1 regulatory inhibitor subunit 14D)
- TGFB2 (transforming growth factor beta 2)
- SDHB (succinate dehydrogenase complex iron sulfur subunit B)
- RHEB (Ras homolog, mTORC1 binding)
- DNAJC24 (DnaJ heat shock protein family (Hsp40) member C24)
- PLCB1 (phospholipase C beta 1)
- RAB2A (RAB2A, member RAS oncogene family)
- NUCKS1 (nuclear casein kinase and cyclin dependent kinase substrate 1)
- RPLP2 (ribosomal protein lateral stalk subunit P2)
- ANKRD12 (ankyrin repeat domain 12)
- FZR1 (fizzy and cell division cycle 20 related 1)
- PAOX (polyamine oxidase)
- TBXA2R (thromboxane A2 receptor)
- PDCD2 (programmed cell death 2)
- C4BPA (complement component 4 binding protein alpha)
- ZNF268 (zinc finger protein 268)
- ADCY2 (adenylate cyclase 2)
- ZZEF1 (zinc finger ZZ-type and EF-hand domain containing 1)
- CISH (cytokine inducible SH2 containing protein)
- H4C6 (H4 clustered histone 6)
- EPS8L1 (EPS8 signaling adaptor L1)
- TM6SF1 (transmembrane 6 superfamily member 1)
- LSS (lanosterol synthase)
- COBL (cordon-bleu WH2 repeat protein)
- GPR21 (G protein-coupled receptor 21)
- CR1 (complement C3b/C4b receptor 1 (Knops blood group))
- MYBPC3 (myosin binding protein C3)
- ATP6V1G2 (ATPase H+ transporting V1 subunit G2)
- CD58 (CD58 molecule)
- CDKN1C (cyclin dependent kinase inhibitor 1C)
- ATP2B4 (ATPase plasma membrane Ca2+ transporting 4)
- SLC16A3 (solute carrier family 16 member 3)
- SMARCA1 (SNF2 related chromatin remodeling ATPase 1)
- UBE2I (ubiquitin conjugating enzyme E2 I)
- MRPL52 (mitochondrial ribosomal protein L52)
- ZC3H7B (zinc finger CCCH-type containing 7B)
- STK17A (serine/threonine kinase 17a)
- UNC93B1 (unc-93B1 regulator of TLR signaling)
- CFP (complement factor properdin)
- NPRL2 (NPR2 like, GATOR1 complex subunit)
- TYMS (thymidylate synthetase)
- ZNF573 (zinc finger protein 573)
- GPATCH4 (G-patch domain containing 4 (gene/pseudogene))
- TAL1 (TAL bHLH transcription factor 1, erythroid differentiation factor)
- CHST8 (carbohydrate sulfotransferase 8)
- FAM234B (family with sequence similarity 234 member B)
- ADGRF5 (adhesion G protein-coupled receptor F5)
- ENOX1 (ecto-NOX disulfide-thiol exchanger 1)
- VWA5A (von Willebrand factor A domain containing 5A)
- BUB1 (BUB1 mitotic checkpoint serine/threonine kinase)
- OGFR (opioid growth factor receptor)
- PADI1 (peptidyl arginine deiminase 1)
- LDLR (low density lipoprotein receptor)
- MFAP3L (microfibril associated protein 3 like)
- PDLIM3 (PDZ and LIM domain 3)
- CD79B (CD79b molecule)
- ITGB5 (integrin subunit beta 5)
- GABRR2 (gamma-aminobutyric acid type A receptor subunit rho2)
- SLC9A8 (solute carrier family 9 member A8)
- LAG3 (lymphocyte activating 3)
- ARR3 (arrestin 3)
- NOVA2 (NOVA alternative splicing regulator 2)
- RPL14 (ribosomal protein L14)
- ZBTB20 (zinc finger and BTB domain containing 20)
- MED25 (mediator complex subunit 25)
- LILRA5 (leukocyte immunoglobulin like receptor A5)
- ATP6V0E1 (ATPase H+ transporting V0 subunit e1)
- FAM131B (family with sequence similarity 131 member B)
- A1CF (APOBEC1 complementation factor)
- KMO (kynurenine 3-monooxygenase)
- IER3IP1 (immediate early response 3 interacting protein 1)
- CDC14B (cell division cycle 14B)
- MST1 (macrophage stimulating 1)
- A2M (alpha-2-macroglobulin)
- GATA4 (GATA binding protein 4)
- PGK1 (phosphoglycerate kinase 1)
- PSORS1C1 (psoriasis susceptibility 1 candidate 1)
- RPS11 (ribosomal protein S11)
- ITGA2B (integrin subunit alpha 2b)
- NNAT (neuronatin)
- PRKG2 (protein kinase cGMP-dependent 2)
- B9D1 (B9 domain containing 1)
- ARG2 (arginase 2)
- PMS2P3 (PMS1 homolog 2, mismatch repair system component pseudogene 3)
- PPARD (peroxisome proliferator activated receptor delta)
- CEND1 (cell cycle exit and neuronal differentiation 1)
- SAP30 (Sin3A associated protein 30)
- KRT7 (keratin 7)
- C1QTNF3 (C1q and TNF related 3)
- GUK1 (guanylate kinase 1)
- SLC3A1 (solute carrier family 3 member 1)
- EEF1D (eukaryotic translation elongation factor 1 delta)
- RPGRIP1L (RPGRIP1 like)
- CTSS (cathepsin S)
- EFS (embryonal Fyn-associated substrate)

Decreased expression (100):
KLF13, SH3GLB2, KLF3, AMDHD2, KLC2, NUPR1, KBTBD11, CALCOCO1, CPSF7, FSD1, POLM, DNAJC17, FKBP5, PRB3, ANKFY1, DMTN, CEP85, VEGFB, IRF2BP1, MYL5, ODF2, SERPINB2, SNAPC2, DEF6, TCN1,
SLC4A2, EEF1A2, RAPSN, SERPIND1, SENP2, PRICKLE3, MBTPS2, ATAD5, MXRA8, ID1, PES1, OVGP1, OGDH, TCTN1, CNN2, IGFBP4, ZNF286A, CYP26B1, CLEC2B, EXOC5, H1-0, ZNF669, OR2F1, TMEM121, HDAC7,
TLE5, KPNA5, PPP1R3C, GPNMB, TAB1, SLC50A1, LY6E, PKM, NUDT6, GPRASP1, CORO1A, CPEB1, MYH15, PCOLCE, CATSPERZ, PLD3, EPHX2, BRMS1, H3C2, POLL, CTSD, LPAR4, DEAF1, CBX8, OPA3,
ELP3, CTDP1, ULBP2, RRP9, NAA80, MVP, ASCC2, CHM, HOMER2, FLT4, CHRNB1, PTK7, TEAD3, APOBEC3C, B3GNT2, BGLAP, CRABP2, PDE8B, EFNB1, ZFHX3, HSPA1L, LIME1, H2BC15, SEC61A2, LRRC61
